Bimatoprost_NCI-H661
Homo sapiens, Harmonizome dataset Tahoe Therapeutics Tahoe 100M Perturbation Atlas

Bimatoprost perturbation in NCI-H661 cell line (Tahoe Therapeutics)

Set type: drug perturbation
Association: gene-drug perturbation associations by differential expression of gene following drug perturbation
Measurement: gene expression by RNA-seq

Increased expression (100):
- PHIP (PHIP subunit of CUL4-Ring ligase complex)
- KDM3A (lysine demethylase 3A)
- HSP90B1 (heat shock protein 90 beta family member 1)
- PCDH9 (protocadherin 9)
- JMJD1C (jumonji domain containing 1C)
- ADGRV1 (adhesion G protein-coupled receptor V1)
- APP (amyloid beta precursor protein)
- NIPBL (NIPBL cohesin loading factor)
- SMYD3 (SET and MYND domain containing 3)
- CALR (calreticulin)
- UACA (uveal autoantigen with coiled-coil domains and ankyrin repeats)
- CAMTA1 (calmodulin binding transcription activator 1)
- ANK2 (ankyrin 2)
- BACH2 (BACH transcriptional regulator 2)
- STRN3 (striatin 3)
- KMT2E (lysine methyltransferase 2E (inactive))
- ZFAND3 (zinc finger AN1-type containing 3)
- HSPA5 (heat shock protein family A (Hsp70) member 5)
- STAG2 (STAG2 cohesin complex component)
- SUPT5H (SPT5 homolog, DSIF elongation factor subunit)
- PTMA (prothymosin alpha)
- DSCAM (DS cell adhesion molecule)
- RCOR1 (REST corepressor 1)
- AKAP12 (A-kinase anchoring protein 12)
- RAPGEF2 (Rap guanine nucleotide exchange factor 2)
- WSB1 (WD repeat and SOCS box containing 1)
- SREBF2 (sterol regulatory element binding transcription factor 2)
- CHD7 (chromodomain helicase DNA binding protein 7)
- PPP2R2A (protein phosphatase 2 regulatory subunit Balpha)
- OGA (O-GlcNAcase)
- RAB3GAP1 (RAB3 GTPase activating protein catalytic subunit 1)
- ZNF451 (zinc finger protein 451)
- UBR5 (ubiquitin protein ligase E3 component n-recognin 5)
- NTM (neurotrimin)
- WDR43 (WD repeat domain 43)
- ZNF292 (zinc finger protein 292)
- PPP6R3 (protein phosphatase 6 regulatory subunit 3)
- HNRNPA1 (heterogeneous nuclear ribonucleoprotein A1)
- HMGB2 (high mobility group box 2)
- NHSL1 (NHS like 1)
- MARCHF6 (membrane associated ring-CH-type finger 6)
- MRPS30 (mitochondrial ribosomal protein S30)
- PUM1 (pumilio RNA binding family member 1)
- UBE2B (ubiquitin conjugating enzyme E2 B)
- YWHAE (tyrosine 3-monooxygenase/tryptophan 5-monooxygenase activation protein epsilon)
- RBM33 (RNA binding motif protein 33)
- CTBP2 (C-terminal binding protein 2)
- CDH19 (cadherin 19)
- CHD1 (chromodomain helicase DNA binding protein 1)
- HNRNPR (heterogeneous nuclear ribonucleoprotein R)
- PRTG (protogenin)
- HSPA9 (heat shock protein family A (Hsp70) member 9)
- SMG1 (SMG1 nonsense mediated mRNA decay associated PI3K related kinase)
- SAMD4A (sterile alpha motif domain containing 4A)
- SP3 (Sp3 transcription factor)
- FNBP1L (formin binding protein 1 like)
- ATXN2 (ataxin 2)
- PARD3 (par-3 family cell polarity regulator)
- FUBP1 (far upstream element binding protein 1)
- SIPA1L3 (signal induced proliferation associated 1 like 3)
- FNDC3B (fibronectin type III domain containing 3B)
- AKAP9 (A-kinase anchoring protein 9)
- ASH1L (ASH1 like histone lysine methyltransferase)
- SCAF8 (SR-related CTD associated factor 8)
- EIF3A (eukaryotic translation initiation factor 3 subunit A)
- ARL15 (ARF like GTPase 15)
- HDAC9 (histone deacetylase 9)
- RBM39 (RNA binding motif protein 39)
- NCOR1 (nuclear receptor corepressor 1)
- CYRIB (CYFIP related Rac1 interactor B)
- SPAG9 (sperm associated antigen 9)
- ZC3H13 (zinc finger CCCH-type containing 13)
- ARID4B (AT-rich interaction domain 4B)
- DDIT4 (DNA damage inducible transcript 4)
- RBM25 (RNA binding motif protein 25)
- EEF1A1 (eukaryotic translation elongation factor 1 alpha 1)
- ANKRD11 (ankyrin repeat domain 11)
- ARID2 (AT-rich interaction domain 2)
- BLTP1 (bridge-like lipid transfer protein family member 1)
- PPFIA1 (PPFI scaffold protein A1)
- PSMD8 (proteasome 26S subunit, non-ATPase 8)
- MACF1 (microtubule actin crosslinking factor 1)
- ERO1A (endoplasmic reticulum oxidoreductase 1 alpha)
- XPO1 (exportin 1)
- UBE2E1 (ubiquitin conjugating enzyme E2 E1)
- POLR2A (RNA polymerase II subunit A)
- MATR3 (matrin 3)
- ABI2 (abl interactor 2)
- ZNF608 (zinc finger protein 608)
- DOCK5 (dedicator of cytokinesis 5)
- ADAM10 (ADAM metallopeptidase domain 10)
- UBA2 (ubiquitin like modifier activating enzyme 2)
- PICALM (phosphatidylinositol binding clathrin assembly protein)
- TENM2 (teneurin transmembrane protein 2)
- SBF2 (SET binding factor 2)
- USP53 (ubiquitin specific peptidase 53)
- PGAP1 (post-GPI attachment to proteins inositol deacylase 1)
- PRRC2C (proline rich coiled-coil 2C)
- CDC42BPA (CDC42 binding protein kinase alpha)
- YES1 (YES proto-oncogene 1, Src family tyrosine kinase)

Decreased expression (100):
VIM, GAPDH, TMSB10, POTEF, RPS6, PFN1, DST, PEG10, CADM2, SYT1, ZC3HAV1, NRG1, HSP90AA1, NFKBIA, ERBB4, MDK, PABPC1, ROBO1, MEIS2, PCLO, RPL23, ACTG1, FTL, PDE4D, FOXP2,
ATP5F1B, MAP1B, RPS16, FAT1, TOX, SLC38A2, RBMS3, MARCKS, RPLP1, FAM171B, RAB7A, TPT1, ITGB1, HMCN1, RPS19, FGF13, RPS21, TOP2A, MPG, NR2F1, KPNB1, HSPB1, TUBA1B, AHNAK, GALNTL6,
RPL19, RPL12, P4HB, EMP1, RPS5, SIK2, TENM3, RPLP2, DNAH14, DPYD, ATP5F1E, LYST, SHROOM3, MRPS6, CNRIP1, IRF2BP2, SCFD1, S100A10, ZMYND8, PLEKHA5, COTL1, PPDPF, ANKRD33B, NUCKS1, ROBO2,
IQGAP1, YWHAB, TBC1D32, IGF2BP3, PRKDC, SLC5A3, G2E3, RPL31, PDCD5, S100A9, CBX3, SERF2, SEMA3E, RPL8, GNAS, ARL6IP1, RPL34, ISG15, PRORP, ACTN4, CYB5R3, LMAN1, DEK, FN1, USH2A
